Compound: acacetin
Species: Homo sapiens
Database: DSigDB
Evidence: expression signature from Connectivity Map microarrays

Down in HL60 cells (54):
PHTF1, DLX2, GNPTAB, IRAG2, IFI16, VAMP4, HCK, TIPARP, PDLIM5, H1-10, RNF144A, NEAT1, SRSF3, HDAC9, TRAF3IP3, TMT1A, HNRNPDL, GOLGA6L3P, NFE2, CYP1B1, SYNCRIP, NCF1, CASP6, GOLGA6L10, CD244,
HCAR3, NCF1B, FNBP1, TBC1D30, GOLGA6L5P, KLHL7, HEXIM1, ADRB2, LGR4, GOLGA6L9, RCBTB2, FUCA1, ARHGEF40, LPAR6, NCF1C, CCR2, ATP10D, PTGS1, MIR612, TRMT2B, GTPBP8, TCTA, AGL, ICAM2, DKK2,
CX3CR1, SPC25, GOLGA6L4, NUP98

Up in HL60 cells (57):
- N4BP2L2 (NEDD4 binding protein 2 like 2)
- ABCF2 (ATP binding cassette subfamily F member 2)
- CDKL3 (cyclin dependent kinase like 3)
- ST20 (suppressor of tumorigenicity 20)
- JMJD6 (jumonji domain containing 6, arginine demethylase and lysine hydroxylase)
- CLEC4A (C-type lectin domain family 4 member A)
- APOLD1 (apolipoprotein L domain containing 1)
- CBX5 (chromobox 5)
- ZFR (zinc finger RNA binding protein)
- RPL31 (ribosomal protein L31)
- MICOS10P1 (MICOS10 pseudogene 1)
- MT1M (metallothionein 1M)
- MT1P3 (metallothionein 1 pseudogene 3)
- MT1HL1 (metallothionein 1H like 1)
- ANKRD46 (ankyrin repeat domain 46)
- ZNF559-ZNF177 (ZNF559-ZNF177 readthrough)
- NEB (nebulin)
- TAF9B (TATA-box binding protein associated factor 9b)
- MT1F (metallothionein 1F)
- TMX2-CTNND1 (TMX2-CTNND1 readthrough (NMD candidate))
- SCG5 (secretogranin V)
- HTR2B (5-hydroxytryptamine receptor 2B)
- AVIL (advillin)
- LOC157562
- CTNND1 (catenin delta 1)
- MT1E (metallothionein 1E)
- ALDH8A1 (aldehyde dehydrogenase 8 family member A1)
- EGR3 (early growth response 3)
- ACSM3 (acyl-CoA synthetase medium chain family member 3)
- ZNF177 (zinc finger protein 177)
- USP36 (ubiquitin specific peptidase 36)
- MT1X (metallothionein 1X)
- PAQR6 (progestin and adipoQ receptor family member 6)
- HBS1L (HBS1 like translational GTPase)
- UTP25 (UTP25 small subunit processome component)
- MT1G (metallothionein 1G)
- MTHFD2L (methylenetetrahydrofolate dehydrogenase (NADP+ dependent) 2 like)
- SLC30A1 (solute carrier family 30 member 1)
- CSTF3 (cleavage stimulation factor subunit 3)
- KRCC1 (lysine rich coiled-coil 1)
- SF3B3 (splicing factor 3b subunit 3)
- CCL20 (C-C motif chemokine ligand 20)
- SH3YL1 (SH3 and SYLF domain containing 1)
- LDLRAD4 (low density lipoprotein receptor class A domain containing 4)
- NR4A3 (nuclear receptor subfamily 4 group A member 3)
- RRAS2 (RAS related 2)
- BTBD18 (BTB domain containing 18)
- CHST7 (carbohydrate sulfotransferase 7)
- RGS16 (regulator of G protein signaling 16)
- ABAT (4-aminobutyrate aminotransferase)
- SLC33A1 (solute carrier family 33 member 1)
- MT1H (metallothionein 1H)
- DNAJB6 (DnaJ heat shock protein family (Hsp40) member B6)
- MT2A (metallothionein 2A)
- ZBTB39 (zinc finger and BTB domain containing 39)
- NT5E (5'-nucleotidase ecto)
- PPP2R1B (protein phosphatase 2 scaffold subunit Abeta)

Down in MCF7 cells (1):
ID1

Up in MCF7 cells (1):
MT1F

Down in PC3 cells (6):
ADAMTS1, CCN2, CYP1B1, NCALD, PPP4R3B, TIPARP

Up in PC3 cells (13):
- ZFR (zinc finger RNA binding protein)
- MT1M (metallothionein 1M)
- ZBTB1 (zinc finger and BTB domain containing 1)
- LINC00273 (long independently transcribed non-coding RNA 273)
- CSTF3 (cleavage stimulation factor subunit 3)
- SF1 (splicing factor 1)
- LOC157562
- CBX5 (chromobox 5)
- SLC30A1 (solute carrier family 30 member 1)
- UTP25 (UTP25 small subunit processome component)
- HNRNPD (heterogeneous nuclear ribonucleoprotein D)
- MT1F (metallothionein 1F)
- DHX9 (DExH-box helicase 9)
